Gene list: MRE-269
Species: Homo sapiens
Database: Enrichr library Proteomics Drug Atlas 2023
Set type: proteins whose abundance changes after treatment with a compound
Resource: https://www.nature.com/articles/s41587-022-01539-0

Up-regulated or higher (148):
ABHD2 ABHD4 ACTBL2 ANKRD13B ARFGEF1 ARHGAP22 ARHGEF35 ARHGEF39 ASPHD2 ATL1 ATP2C2 B2M BACH1 BFAR CBX5 CBX7 CCDC18 CCDC91 CCNQ CD81 CDCA4 CDIPT CENPN CLGN CLN3
COA5 COA7 COMMD2 COX10 CRADD CXADR DBNL DCLRE1B DIPK1B DNAH2 DNAH6 EHF ELOC ETNK2 FAAH2 FKBP1A FKBPL GALNT13 GALNT5 GAS6 GATD1 GNB5 HDGFL2 HIPK2 HJURP
HNF4A HNRNPA2B1 HRH1 HSD17B7 HSF2 IFIT1 INO80D INTS3 IQGAP2 ITGB3BP KIAA1586 KIF27 KLF16 KMT2B KSR2 LIN7A LMBRD1 MAGEA2 MARCHF7 MARVELD3 MAST3 MED10 MIDN MIGA2 MIIP
MOB2 MPND MSX1 MYORG NAA38 NADK NEU3 NFYA NIP7 NOC4L NOP10 NOS3 ORC4 PAFAH1B2 PAQR7 PCBD1 PCBD2 PEPD PES1 PFKFB4 PGAM1 PIP4P2 PLEKHN1 PNPO POLR1D
POP4 PPP6R1 PROSER3 PRPS1 PSMA8 RAET1G RBSN RECK RNF5 RPA1 RPGR RPL30 RPS3A RRAGC RRM1 RWDD3 SASH1 SEL1L3 SGSH SLC25A39 SLC39A3 SNRPD1 SNU13 SPCS1 SRSF11
STARD10 TBC1D10A TBC1D14 TCF7L2 TDRD9 TECR TEN1 TMCO6 TMEM14C TMEM200A TMEM38B TMPO TMT1A TOR4A TRIP6 TRMO TSN UBE2F UBE2J2 WSB1 YBX3 ZNF845 ZSCAN20

Down-regulated or lower (148):
- ABCA13 (ATP binding cassette subfamily A member 13)
- ABLIM2 (actin binding LIM protein family member 2)
- ABRACL (ABRA C-terminal like)
- ADAP1 (ArfGAP with dual PH domains 1)
- ADARB1 (adenosine deaminase RNA specific B1)
- ADIRF (adipogenesis regulatory factor)
- AGAP1 (ArfGAP with GTPase domain, ankyrin repeat and PH domain 1)
- AGPAT2 (1-acylglycerol-3-phosphate O-acyltransferase 2)
- ALPK1 (alpha kinase 1)
- ALYREF (Aly/REF export factor)
- APOBEC3G (apolipoprotein B mRNA editing enzyme catalytic subunit 3G)
- ARHGAP45 (Rho GTPase activating protein 45)
- ATP5PF (ATP synthase peripheral stalk subunit F6)
- ATP8B1 (ATPase phospholipid transporting 8B1)
- BBS2 (Bardet-Biedl syndrome 2)
- BMPR2 (bone morphogenetic protein receptor type 2)
- BPTF (bromodomain PHD finger transcription factor)
- BRD8 (bromodomain containing 8)
- CA8 (carbonic anhydrase 8 (inactive))
- CACNB3 (calcium voltage-gated channel auxiliary subunit beta 3)
- CARD8 (caspase recruitment domain family member 8)
- CBLB (Cbl proto-oncogene B)
- CCDC66 (coiled-coil domain containing 66)
- CCDC85B (coiled-coil domain containing 85B)
- CDC26 (cell division cycle 26)
- CDX2 (caudal type homeobox 2)
- CEP44 (centrosomal protein 44)
- CIB1 (calcium and integrin binding 1)
- CLASP1 (cytoplasmic linker associated protein 1)
- CLN8 (CLN8 transmembrane ER and ERGIC protein)
- COL14A1 (collagen type XIV alpha 1 chain)
- COL6A6 (collagen type VI alpha 6 chain)
- CPN1 (carboxypeptidase N subunit 1)
- DIABLO (diablo IAP-binding mitochondrial protein)
- DNM1L (dynamin 1L)
- ELF4 (E74 like ETS transcription factor 4)
- EMC10 (ER membrane protein complex subunit 10)
- ENOX1 (ecto-NOX disulfide-thiol exchanger 1)
- ENOX2 (ecto-NOX disulfide-thiol exchanger 2)
- ERH (ERH mRNA splicing and mitosis factor)
- FAM221A (family with sequence similarity 221 member A)
- FBXO31 (F-box protein 31)
- FGFR2 (fibroblast growth factor receptor 2)
- GALT (galactose-1-phosphate uridylyltransferase)
- GLMP (glycosylated lysosomal membrane protein)
- GLRX (glutaredoxin)
- GON7 (GON7 subunit of KEOPS complex)
- GRHL1 (grainyhead like transcription factor 1)
- GSTO2 (glutathione S-transferase omega 2)
- HEXD (hexosaminidase D)
- HGH1 (HGH1 cochaperone)
- HNRNPK (heterogeneous nuclear ribonucleoprotein K)
- HSBP1 (heat shock factor binding protein 1)
- JPT1 (Jupiter microtubule associated homolog 1)
- KCTD21 (potassium channel tetramerization domain containing 21)
- KDELR3 (KDEL endoplasmic reticulum protein retention receptor 3)
- LAPTM4A (lysosomal protein transmembrane 4 alpha)
- LCORL (ligand dependent nuclear receptor corepressor like)
- LIN37 (lin-37 DREAM MuvB core complex component)
- LRRC20 (leucine rich repeat containing 20)
- LRRC49 (leucine rich repeat containing 49)
- LTBR (lymphotoxin beta receptor)
- MARK4 (microtubule affinity regulating kinase 4)
- MCFD2 (multiple coagulation factor deficiency 2, ER cargo receptor complex subunit)
- MID2 (midline 2)
- MPDU1 (mannose-P-dolichol utilization defect 1)
- MRPL12 (mitochondrial ribosomal protein L12)
- MRPL32 (mitochondrial ribosomal protein L32)
- MRPL50 (mitochondrial ribosomal protein L50)
- MT1F (metallothionein 1F)
- MYH11 (myosin heavy chain 11)
- MYNN (myoneurin)
- NAIF1 (nuclear apoptosis inducing factor 1)
- NEIL3 (nei like DNA glycosylase 3)
- NEK3 (NIMA related kinase 3)
- NFYB (nuclear transcription factor Y subunit beta)
- NKAPD1 (NKAP domain containing 1)
- NOMO1 (NODAL modulator 1)
- NRIP1 (nuclear receptor interacting protein 1)
- OPHN1 (oligophrenin 1)
- OSBPL1A (oxysterol binding protein like 1A)
- PACSIN1 (protein kinase C and casein kinase substrate in neurons 1)
- PDE2A (phosphodiesterase 2A)
- PDE4DIP (phosphodiesterase 4D interacting protein)
- PDZD11 (PDZ domain containing 11)
- PIP4P1 (phosphatidylinositol-4,5-bisphosphate 4-phosphatase 1)
- PITX1 (paired like homeodomain 1)
- PLEKHB1 (pleckstrin homology domain containing B1)
- PLEKHG5 (pleckstrin homology and RhoGEF domain containing G5)
- PMS2 (PMS1 homolog 2, mismatch repair system component)
- POLR2I (RNA polymerase II subunit I)
- POMP (proteasome maturation protein)
- PRF1 (perforin 1)
- PTMA (prothymosin alpha)
- PTTG1IP (PTTG1 interacting protein)
- PWWP2B (PWWP domain containing 2B)
- PXN (paxillin)
- R3HDM4 (R3H domain containing 4)
- RAC3 (Rac family small GTPase 3)
- RAPGEF5 (Rap guanine nucleotide exchange factor 5)
- RASSF3 (Ras association domain family member 3)
- RBMS1 (RNA binding motif single stranded interacting protein 1)
- RYBP (RING1 and YY1 binding protein)
- SARAF (store-operated calcium entry associated regulatory factor)
- SC5D (sterol-C5-desaturase)
- SERF2 (small EDRK-rich factor 2)
- SGPP1 (sphingosine-1-phosphate phosphatase 1)
- SLC12A4 (solute carrier family 12 member 4)
- SLC19A2 (solute carrier family 19 member 2)
- SLF2 (SMC5/6 complex localization factor 2)
- SMOX (spermine oxidase)
- SNAP91 (synaptosome associated protein 91)
- SNRPF (small nuclear ribonucleoprotein polypeptide F)
- SOAT1 (sterol O-acyltransferase 1)
- SPATA2 (spermatogenesis associated 2)
- SPCS3 (signal peptidase complex subunit 3)
- ST6GALNAC4 (ST6 N-acetylgalactosaminide alpha-2,6-sialyltransferase 4)
- STX2 (syntaxin 2)
- STX4 (syntaxin 4)
- SUPT7L (SPT7 like, STAGA complex subunit gamma)
- TBPL2 (TATA-box binding protein like 2)
- TESK1 (testis associated actin remodelling kinase 1)
- TIAM2 (TIAM Rac1 associated GEF 2)
- TIMM10 (translocase of inner mitochondrial membrane 10)
- TIMM8A (translocase of inner mitochondrial membrane 8A)
- TIMM8B (translocase of inner mitochondrial membrane 8 homolog B)
- TMEM41B (transmembrane protein 41B)
- TOMM5 (translocase of outer mitochondrial membrane 5)
- TOX2 (TOX high mobility group box family member 2)
- TRIAP1 (TP53 regulated inhibitor of apoptosis 1)
- TRIM14 (tripartite motif containing 14)
- TRIM39 (tripartite motif containing 39)
- TSTD1 (thiosulfate sulfurtransferase like domain containing 1)
- TTC3 (tetratricopeptide repeat domain 3)
- TUSC2 (tumor suppressor 2, mitochondrial calcium regulator)
- UBE2G2 (ubiquitin conjugating enzyme E2 G2)
- UBXN2A (UBX domain protein 2A)
- UBXN8 (UBX domain protein 8)
- YAF2 (YY1 associated factor 2)
- ZC3H10 (zinc finger CCCH-type containing 10)
- ZFHX2 (zinc finger homeobox 2)
- ZMYM6 (zinc finger MYM-type containing 6)
- ZNF320 (zinc finger protein 320)
- ZNF337 (zinc finger protein 337)
- ZNF367 (zinc finger protein 367)
- ZNF616 (zinc finger protein 616)
- ZNF696 (zinc finger protein 696)
- ZRSR2 (zinc finger CCCH-type, RNA binding motif and serine/arginine rich 2)
